PFKP
Homo sapiens, Harmonizome dataset LINCS L1000 CMAP CRISPR Knockout Consensus Signatures

phosphofructokinase, platelet. The PFKP gene encodes the platelet isoform of phosphofructokinase (PFK) (ATP:D-fructose-6-phosphate-1-phosphotransferase, EC 2.7.1.11). PFK catalyzes the irreversible conversion of fructose-6-phosphate to fructose-1,6-bisphosphate and is a key regulatory enzyme in glycolysis. The PFKP gene, which maps to chromosome 10p, is also expressed in fibroblasts. See also the muscle (PFKM; MIM 610681) and liver (PFKL; MIM 171860) isoforms of phosphofructokinase, which map to chromosomes 12q13 and 21q22, respectively. Vora (1981) [PubMed 6451249] determined that full tetrameric phophofructokinase enzyme expressed in platelets can be composed of subunits P4, P3L, and P2L2.[supplied by OMIM, Mar 2008] (NCBI Entrez Gene Database, 5214)

Link: https://ncbi.nlm.nih.gov/gene/5214
Set type: gene perturbation
Association: gene-gene associations by differential expression of gene A following perturbation of gene B
Measurement: gene expression by L1000 assay

Increased expression (249):
SLC38A1 XIC SLC25A46 CXCL13 GOLM1 MAGEA3 PHACTR2 TMEM106B TXNDC9 NUSAP1 CA2 HACD3 ABHD3 NAT1 DCPH1 S100A7 CCNE2 TBC1D9 TMEM45A CITED2 ATP6V1C1 MMP2 SPRR2B CHN1 SNAP23
NBPF10 AIM2 CAV2 MAGEA12 GCH1 DNAJA3 SLC16A1 ANKRD10 BEX1 KRT1 SIRT3 TPD52 SGPP1 HSPH1 RIDA HSPA4L SLCO4A1 FGFR2 HMGCS2 DIO2 SYT1 ANKRD12 CKS2 ITPR1 GOLGA8A
CLGN STC2 SLC30A1 SPRR1B BANK1 CAV1 TTC39A H2AC6 SPTSSA NIT1 FZD6 CADM1 CD40 SPINK5 PEX3 CTH MYBL1 CHORDC1 ANK2 PDE8A ARMC1 DNAJB9 STIP1 FASTKD3 IGFBP5
PTGER3 BRD4 PLOD2 INHBE FNDC3A ECHDC1 SLBP NELL2 ABAT RTN2 ENTPD1 DHRS2 HSPD1 RPA3 NDC80 KDM6A CD55 SERPINB4 KCTD5 ZNF117 SLC39A6 TMEM70 PTER TSPO MAGEA1
AGPAT5 IL32 PANK3 CCNC SPRR1A RAB38 UNC45A MAN2A1 TMEM126B USP6NL HAUS3 MAT2B TSPAN13 SOCS1 TASOR2 TGDS PDE2A NEDD4 CYCS ANKRD49 TYMP HPGD RAP2A EXOC5 MOB4
CRCT1 RNF6 CYP26B1 CAPZA2 COL6A2 TDO2 SAR1B PDCD10 SLC19A2 SRPK2 MINK1 PSAT1 TIMM9 COX7B GLRX2 RPS27L MOCS2 HSPE1 TARS1 BLTP2 CCNG2 HOMER1 CALML5 DSG1 MXI1
THAP9-AS1 SRP9 NFATC3 SLC38A2 TMED5 ZNF91 BAG2 SNAPC1 SSX1 GEM DSC1 UBE2V2 WSB1 NDUFA5 SPTAN1 MSANTD2 HSPA9 TAX1BP1 PDE10A SERINC1 TEX30 LRRC15 ELOVL4 ACD NDUFV2
LY6D ASF1A NEMP1 MTERF3 CREB1 GLS ADPRM ERBIN ZNF148 DLG1 TENT4A IL11RA HAL FGFR1 SLC39A14 MAFB RAB2A NPTX2 TMEM176B TMEM259 PRPF3 PAQR3 CCN3 ATG5 POLR2K
ZBED5 EBI3 IMPA1 OLFML2B EGLN1 SUN1 SLC25A24 GDPD3 GSTM3 CAAP1 CHST2 DAXX IL13RA2 SEC24A TVP23B CDKN1A MICB ENPP2 LAMTOR3 MYCN SNAP29 SULT1C2 MMADHC SRD5A1 MDFIC
DDX3X KCTD9 PTGER4 CLDND1 PPP2CB EIF5 ATAD2 HMGN3 TNFAIP6 GABARAPL2 KIF14 RAB9A CEP15 SOHLH2 ALOX15B AP1AR MRPL13 NOTCH2NLA TERF1 KIF18A CKAP2 NNT SLC7A8 PCDH17

Decreased expression (250):
RPS4Y1, KRT19, BAMBI, KRT7, ZW10, ADAMTS1, C3, PROM1, RARRES1, MMP7, DIPK1A, ALOX5AP, PLAT, INAVA, ELF3, SERPINB6, SCGB2A1, ALDH1A1, HLA-DQA1, LCN2, ACTA2, ASRGL1, GABRP, LAPTM5, TPM2,
HCLS1, TNFAIP3, ACTG2, S100A8, OXA1L, TSPAN1, A2M, SFRP1, LGR5, EPCAM, TACSTD2, SRPX, MEIS1, IGLL1, NSDHL, DEPP1, ARHGDIB, RIPK4, EYA2, PDGFRA, SLC4A4, MSLN, MUC16, SERPINA1, PLLP,
BHLHE41, COPS7A, GRB7, MGP, CDH1, LGALS13, TCN1, TUBA1A, SERPINF1, ST14, PRSS21, BPHL, AHNAK2, PIM1, TP53I3, ADH1B, PAMR1, ATP6V0E2, FBLN5, RNASE6, M6PR, SNCA, IGFBP2, F3, CAMK2N1,
TGFBR3, SLC44A4, GNAS, GPX3, FMO2, GMDS, EMX2, CDC42, SORL1, FAM171A1, THBS1, PODXL, TCTA, KRT8, NME4, LDOC1, PLEKHA5, FN1, ARID4A, RGCC, PER2, BBOX1, SPON1, CES1, MDK,
ERAP2, KRT18, GYPC, TM7SF3, TFPI2, HEY1, LMCD1, MGLL, SPINT2, ABCA8, TIMP4, ATP9A, GALNT14, MAGED1, YTHDF1, ACLY, TMX4, SCRG1, CNTN1, AXL, LTF, PABPC4, PLN, ALDH3A1, APOC2,
IGFBP6, CHI3L1, BCR, RHOBTB1, TARBP1, SAMM50, CNN1, CKAP4, SYNM, FGF1, RUNX1, COG7, SPAG6, ODAM, GALNT6, UTP14A, RFTN1, MYH11, MS4A4A, NCALD, CXADR, FAM107A, TIMP3, DKK3, DKK1,
LTBP2, PLEKHB1, MIA, IRF6, TRIM14, CD14, TPPP3, MAN1C1, C1RL, RGS1, KDM5D, CX3CR1, LGALS9, YBX3, MAP2K6, RUBCNL, INHBA, CD53, PRUNE2, SORBS1, AGTR1, NDUFA9, MX2, B4GALT5, SRPX2,
CETN2, SOX9, SLC22A4, NR2F1, EFNA1, EPYC, PGAP3, LAIR1, CORO1A, YLPM1, PNMA8A, CLEC11A, PSMB9, GSDME, SCNN1A, AKR7A2, VAMP8, RTN1, LYN, ALDH1L1, IDH2, NETO2, DOK5, AK1, PRR5,
TM4SF1, RPS6KA1, SINHCAF, CLDN10, TCTN2, TGM2, PPFIBP1, TUBB2A, SIRPA, AMH, IDH3B, TCIM, ZFP36L2, MANBA, HLA-B, APOA2, GPX7, PRKCA, FERMT1, XYLT1, OPHN1, MX1, PTGER2, SV2A, AHCY,
LGALS1, ENTPD6, LAMB3, OSBPL1A, SLA, AKR1A1, PLEKHS1, LGMN, C1S, ANP32A, FBN2, LZTS3, ADSL, PITPNC1, DHRS3, TADA2A, DERA, KCNN4, CDH3, ABCG2, ITGAE, S100A9, MLF1, FGFR4, LXN
